# MGS1478 Murine skel muscle collagen induced arthritis 30mpkg prednisolone treated v WT E-MTAB-1765

Organism: Mus musculus
Source: Enrichr library SysMyo Muscle Gene Sets
Set type: genes differentially expressed in disease samples or models against controls
Resource: http://sys-myo.rhcloud.com/

Down-regulated or lower (175):
4930481A15Rik, A830052D11Rik, Abhd11, Ablim3, Adamts2, Adamts5, Adamtsl1, Adgrf5, Adh1, Akip1, Aldh9a1, Amigo2, Ankrd9, Arl2bp, Arrdc2, Asb2, Bicc1, Blvra, Bmal1, Bmper, C1qtnf12, Calml4, Card19, Cav3, Ccdc28b,
Cd74, Cebpb, Chd7, Chodl, Cmtm7, Col15a1, Col1a2, Col3a1, Col4a1, Col4a4, Col4a5, Col5a1, Col5a2, Col6a1, Col6a2, Col6a3, Cpeb1, Cpq, Cpxm1, Crlf1, Ctsk, Cxcl14, Cyb561, Cyp27a1, Dapk1,
Ddah1, Ddit4, Dglucy, Dhrs11, Dkk3, Dnajb5, Dock9, Dusp3, Dut, Edn1, Egfr, Endog, Epb41l4b, Evl, Fahd2a, Fam107a, Fam124a, Fbln2, Fbln7, Fbn1, Fdx1, Fndc5, Foxo1, Gask1b, Gdf10,
Gm11451, Gm16364, Gpihbp1, H2-Aa, H2-Ab1, Hacd1, Hddc2, Hfe, Hpcal1, Hr, Hras, Ifngr1, Ifngr2, Ift25, Igdcc4, Igfbp5, Itm2c, Itpr1, Kank3, Kcnb1, Kif3c, Klf13, Klf15, Klf9, Kyat1,
Lama3, Lap3, Lgals1, Limd1, Lims2, Loxl2, Lynx1, Map3k6, Mast2, Mcf2l, Mcrip2, Mertk, Metrn, Mlxip, Mmp2, Msrb2, Mterf2, Mtfp1, Nid2, Nmb, Noct, Npc1, Npy1r, Nrep, Nt5dc3,
Otub2, Oxct1, Pank1, Pde2a, Pdhx, Pdk4, Penk, Pfkfb4, Phka1, Pkp4, Plaat3, Pld1, Pnck, Rbp7, Ppp1r3c, Procr, Prxl2b, Pxdn, Ramp2, Rap1gap2, Rasal2, Rhoj, Samm50, Scn2b, Sema7a,
Siae, Slc16a3, Slc16a9, Slc35e4, Slc43a3, Slc60a1, Slc7a8, Slc9a2, Xdh, Spns2, Sult1a1, Svep1, Ten1, Timp4, Tmem52, Trim63, Trp53inp2, Ttc39c, Txnrd3, Ube2t, Ucp3, Vldlr, Vrk2, Zbtb16, Zfp593

Study: E-MTAB-1765
